Organism: Mus musculus (genes given as human orthologs)
Source: Harmonizome dataset RummaGEO Gene Perturbation Signatures
Set type: gene perturbation
Association: gene-gene perturbation associations by differential expression of genes across RNA-seq samples from NCBI GEO
Measurement: gene expression by RNA-seq

Increased expression (323):
AAMP, ABCB8, ACKR1, ADAT3, ADRM1, ADSS1, AEN, AGAP3, AKR7A2, AKT1S1, AMPD2, AP1M1, AP5Z1, APRT, ARHGDIA, ARHGDIG, ARHGEF1, ARID5A, ARL2, ARMC5, ARMC6, ASB6, ATIC, ATP13A1, ATP13A2,
ATP6V0C, AXIN2, BAG6, BOLA1, BOLA2B, BOP1, BRAT1, BTBD2, BUD23, BYSL, C12orf57, C1orf122, CACTIN, CADM4, CAPN15, CARMIL1, CC2D1A, CCDC124, CCDC154, CCDC3, CCDC86, CCDC92, CCT3, CD40, CDC37,
CDC42EP1, CDIPT, CHPF, CHST1, CIAPIN1, CLDN5, CLPP, COL13A1, CSNK1E, CTU2, DAPK3, DCAKD, DDR1, DDX39B, DDX54, DERPC, DHH, DHX34, DHX37, DHX38, DLG5, DOHH, DPH2, DPM3, DRC4,
DRG2, DTX2, DUS1L, DUS3L, DVL1, EFTUD2, EIF3B, ELOB, EMC10, EPHB3, ERC2, ERCC1, ERF, ERP29, ESR1, ETS2, EXOSC5, FAAP100, FAM53A, FARSA, FASN, FAU, FBL, FBXL6, FIZ1,
FRMD6, G3BP1, GADD45G, GALNT9, GATA2, GCN1, GNA12, GPAA1, GRWD1, GSAP, GTPBP6, H2AC19, H3C13, HDGFL2, HLA-DMB, HR, HRCT1, HSPBP1, HYAL2, IER2, INTS1, INTS15, IPO4, IRF2BP1, JAG2,
JDP2, JOSD2, JUNB, KAT2A, KCTD11, KDF1, KLF16, KTI12, LAMB3, LGALS3BP, LIMK1, LLGL1, LMNA, LMNB2, LPCAT4, LSM7, LZTS2, MADCAM1, MAN2C1, MAP1S, MAP2K2, MAPK7, MBD3, MDFI, MED24,
MID1IP1, MIF, MRPL38, MYC, MYH9, NAA80, NCDN, NCOA5, NIBAN2, NLE1, NOB1, NOC2L, NOC4L, NOL12, NOP16, NOP2, NOP56, NOSIP, NR1H2, NTMT1, NUDC, PACSIN3, PARD6A, PCBP1, PCED1A,
PCNX3, PDCD11, PDLIM7, PELO, PELP1, PGLS, PHC2, PKP3, PLAUR, PLEKHM2, PLPPR3, PMEPA1, POLR1E, POLR2F, POLRMT, POMGNT2, PPAN, PPP1R12C, PPP1R14B, PRAG1, PRMT2IP, PRPF31, PSEN2, PSMB5, PSMG3,
PSMG4, PTBP1, PTGER2, PTPRS, PUS1, PWP2, RAB11FIP3, RABAC1, RABEP2, RANBP3, RBCK1, RBM10, RBM42, RBM46, RELA, REXO1, RFX1, RHBDD3, RING1, RNF126, RNF183, RNF43, ROR2, RPL12, RPL36,
RPLP1, RPLP2, RPS21, RRP1, RRP9, RRS1, RTKN, RUVBL2, S100A11, SAC3D1, SACK1G, SAFB2, SART1, SCAF1, SCAMP4, SCO2, SCRN2, SF3B2, SF3B4, SF3B5, SH3GL1, SIK1, SIVA1, SKIC2, SLC12A9,
SLC16A3, SLC25A45, SLC35H1, SLC4A11, SLC61A1, SLC6A9, SLC75A1, SLITRK6, SMAD9, SMARCA4, SMARCB1, SMG9, SMOX, SNAI3, SNRNP70, SNRPA, SNRPB, SORBS3, SPHK1, SPNS1, STK11IP, SUFU, TAF1C, TAP2, TBL3,
TCAF1, TCF3, TGM2, THOP1, TJAP1, TLN1, TMEM132E, TMEM74B, TOM1L2, TP53, TPGS1, TPST2, TRAF4, TRIM28, TRIM47, TRMT2A, TRMT61A, TSPO, TSSC4, TSSK6, TTLL12, TUBA1A, TUT1, TXLNA, U2AF2,
UBALD1, UBE2O, USP19, USP22, USP5, VARS1, VPS18, WDR4, WDR74, XAB2, XRCC1, YAP1, YDJC, YWHAG, ZBTB40, ZNF213, ZNF414, ZNF574, ZNF628, ZNF703, ZNHIT1, ZNHIT2, ZNRD2

Decreased expression (234):
ABCG2, ABHD18, ABO, ACBD3, ACSM3, AGL, AP3M1, APOBEC1, APPL2, ARCN1, ARFGEF3, ARHGAP12, ARHGAP18, ARL5B, ATF2, ATP1B1, ATP5MK, ATP6AP2, AVL9, AZGP1, BMP2, BMPR1A, BPNT2, C1GALT1, C1GALT1C1,
CACNA2D2, CBL, CBR1, CBR3, CCDC152, CCL28, CD2AP, CDC50A, CDK15, CFAP68, CHM, CHPT1, CLDN17, CLMN, CLPX, CNGA1, COP1, COPB1, COPB2, COXFA4L3, CPA2, CPEB3, CPEB4, CREB3L1, CRIPT,
DNAJB9, DRAM2, DTHD1, EEIG2, ELL2, ERLEC1, ERLIN1, ESCO1, ETFRF1, FAM114A1, FAM8A1, FAR1, FAR2, FGFBP1, FNIP1, FRS2, FUCA2, GABARAP, GALNT5, GDA, GFPT1, GLRX, GOLGB1, GOLPH3L, GRIK2,
GRK4, HAO2, HEPACAM, HEPACAM2, HIBCH, HIPK1, HSD17B2, HSD3B1, HYCC2, INPP4B, IREB2, ITCH, ITFG1, KAT2B, KDELR3, KIAA0232, KRAS, LARS2, LGALS12, LIN7C, LMBRD2, LYPD8, LYSMD3, MAGI3, MAGT1,
MAP2K6, MAPK6, MAT2B, MCL1, MGAT3, MGST2, MID2, MLXIPL, MPC1, MPI, MTSS1, MYOZ2, NCCRP1, NDRG3, NDUFV2, NGLY1, NIPA2, NOSTRIN, NQO2, NT5C3A, NUDT12, NUDT7, NXT2, OSBPL2, P2RX4,
P2RY4, PAFAH1B1, PANK3, PDCD10, PDE6A, PDPK1, PHLPP2, PIGN, PIGR, PLEKHG6, PLPP1, PNPLA8, PON3, PPARGC1A, PPP1CB, PPP3R1, PPTC7, PREPL, PRKCD, PTBP3, PTP4A2, PURA, RAB18, RAB27A, RAB2A,
RAB5B, RAB6A, RAP1A, REP15, RETREG1, RGS17, RNF103, RNF141, RPS6KA3, RSAD2, SAA4, SAP18, SCIN, SCN3A, SDR42E1, SEC24D, SELENOS, SGPL1, SH3BGRL, SHOC2, SIAE, SLC10A5, SLC25A34, SLC30A4, SLC35A3,
SLC35G1, SLC38A11, SLC44A1, SLC4A7, SLC66A3, SLC6A14, SLCO2A1, SMIM15, SMPDL3A, SNAP23, SPTLC2, SRR, ST3GAL6, STAM, STT3A, SUSD6, SYAP1, SYNE3, SYNPO, SYT7, TAF9B, TBC1D15, TBCCD1, TESK2, TET2,
TFCP2L1, TM9SF3, TMED7, TMEM106B, TMEM167A, TMEM167B, TMEM236, TMEM263, TMF1, TNFSF13, TPD52, TPH1, TRAM1, TRPM6, TSPAN3, TVP23B, UAP1, UBE3A, UFM1, UFSP2, UQCRB, USO1, WWP1, XPR1, YES1,
YIPF5, YME1L1, ZDHHC13, ZDHHC20, ZFP91, ZHX1, ZNF654, ZNRF2, ZYG11B

Gene list: GSE60837_2_v_4_bcl9_mouse
bcl9/9l ko healthy colon epithelium tumor model epithelial cells /variation bcl9 loxp/loxp bcl9l vil cre edta dissociated vs aom dss bcl9/9l ko tumor model /variation bcl9 loxp/loxp bcl9l vil cre colorectal (RummaGEO, )
Study: GSE60837
Link: https://rummageo.com/term-search?q=GSE60837
